BRD-K53780220_N-((1H-benzo[d]imidazol-2-yl)methyl)-2-morpholino-9-(thiophen-3-yl)-9H-purin-6-amine_A375_6.0_h_10.0_um
Homo sapiens, Harmonizome dataset LINCS L1000 CMAP Signatures of Differentially Expressed Genes for Small Molecules

Set type: small molecule perturbation
Association: gene-small molecule associations by differential expression of gene following small molecule perturbation
Measurement: gene expression by L1000 assay

Increased expression (137):
- BHLHE40 (basic helix-loop-helix family member e40)
- PDGFRA (platelet derived growth factor receptor alpha)
- KRT8 (keratin 8)
- TMT1A (thiol methyltransferase 1A)
- C3 (complement C3)
- TMEM158 (transmembrane protein 158)
- NTS (neurotensin)
- CTSL (cathepsin L)
- AQP9 (aquaporin 9)
- TUBA1A (tubulin alpha 1a)
- BTG1 (BTG anti-proliferation factor 1)
- CTSB (cathepsin B)
- TCIRG1 (T cell immune regulator 1, ATPase H+ transporting V0 subunit a3)
- SOX4 (SRY-box transcription factor 4)
- CASP7 (caspase 7)
- EPAS1 (endothelial PAS domain protein 1)
- SGK1 (serum/glucocorticoid regulated kinase 1)
- NFIL3 (nuclear factor, interleukin 3 regulated)
- GANAB (glucosidase II alpha subunit)
- GPM6A (glycoprotein M6A)
- IFITM1 (interferon induced transmembrane protein 1)
- CD24 (CD24 molecule)
- JUN (Jun proto-oncogene, AP-1 transcription factor subunit)
- KRT23 (keratin 23)
- TDO2 (tryptophan 2,3-dioxygenase)
- CXCL2 (C-X-C motif chemokine ligand 2)
- ALCAM (activated leukocyte cell adhesion molecule)
- GPD1L (glycerol-3-phosphate dehydrogenase 1 like)
- TNFAIP3 (TNF alpha induced protein 3)
- HLA-B (major histocompatibility complex, class I, B)
- VTCN1 (V-set domain containing T cell activation inhibitor 1)
- CD69 (CD69 molecule)
- ID2 (inhibitor of DNA binding 2)
- ATF3 (activating transcription factor 3)
- CAV1 (caveolin 1)
- CA2 (carbonic anhydrase 2)
- NR2F2 (nuclear receptor subfamily 2 group F member 2)
- CDKN1C (cyclin dependent kinase inhibitor 1C)
- SAT1 (spermidine/spermine N1-acetyltransferase 1)
- PLD3 (phospholipase D family member 3)
- EEF1A2 (eukaryotic translation elongation factor 1 alpha 2)
- DPYD (dihydropyrimidine dehydrogenase)
- CTSZ (cathepsin Z)
- SERPINA3 (serpin family A member 3)
- SERPINA1 (serpin family A member 1)
- UCHL1 (ubiquitin C-terminal hydrolase L1)
- ADAM9 (ADAM metallopeptidase domain 9)
- PSAP (prosaposin)
- BTG2 (BTG anti-proliferation factor 2)
- TRIB1 (tribbles pseudokinase 1)
- H1-10 (H1.10 linker histone)
- IGFBP2 (insulin like growth factor binding protein 2)
- LGR5 (leucine rich repeat containing G protein-coupled receptor 5)
- MYBL1 (MYB proto-oncogene like 1)
- MOXD1 (monooxygenase DBH like 1)
- NUPR1 (nuclear protein 1, transcriptional regulator)
- LITAF (lipopolysaccharide induced TNF factor)
- EFEMP1 (EGF-like fibulin extracellular matrix protein 1)
- AREG (amphiregulin)
- PHLDA1 (pleckstrin homology like domain family A member 1)
- HES1 (hes family bHLH transcription factor 1)
- LTB (lymphotoxin beta)
- SERPING1 (serpin family G member 1)
- PRKAR2B (protein kinase cAMP-dependent type II regulatory subunit beta)
- GADD45B (growth arrest and DNA damage inducible beta)
- NEAT1 (nuclear paraspeckle assembly transcript 1)
- FOSB (FosB proto-oncogene, AP-1 transcription factor subunit)
- RARRES2 (retinoic acid receptor responder 2)
- DUSP6 (dual specificity phosphatase 6)
- PRKACB (protein kinase cAMP-activated catalytic subunit beta)
- CLU (clusterin)
- ANXA6 (annexin A6)
- TSC22D3 (TSC22 domain family member 3)
- SERPINA5 (serpin family A member 5)
- G0S2 (G0/G1 switch 2)
- SELENBP1 (selenium binding protein 1)
- IER2 (immediate early response 2)
- KLF2 (KLF transcription factor 2)
- AP2B1 (adaptor related protein complex 2 subunit beta 1)
- LGALS3BP (galectin 3 binding protein)
- 1060P11.3
- HBB (hemoglobin subunit beta)
- ID1 (inhibitor of DNA binding 1)
- EGR2 (early growth response 2)
- DUSP1 (dual specificity phosphatase 1)
- H1-2 (H1.2 linker histone, cluster member)
- TNFSF10 (TNF superfamily member 10)
- FOS (Fos proto-oncogene, AP-1 transcription factor subunit)
- SPON2 (spondin 2)
- PDIA3 (protein disulfide isomerase family A member 3)
- DDIT4 (DNA damage inducible transcript 4)
- NR4A2 (nuclear receptor subfamily 4 group A member 2)
- MXI1 (MAX interactor 1, dimerization protein)
- GRB14 (growth factor receptor bound protein 14)
- IGFBP3 (insulin like growth factor binding protein 3)
- CCDC85B (coiled-coil domain containing 85B)
- EID1 (EP300 interacting inhibitor of differentiation 1)
- EGR1 (early growth response 1)
- ZFP36 (ZFP36 zinc finger CCCH-type)
- CCN1 (cellular communication network factor 1)
- KLF10 (KLF transcription factor 10)
- TPD52 (tumor protein D52)
- CEBPD (CCAAT enhancer binding protein delta)
- ORM1 (orosomucoid 1)
- SERPINF1 (serpin family F member 1)
- PSENEN (presenilin enhancer, gamma-secretase subunit)
- GNB2 (G protein subunit beta 2)
- TMSB15A (thymosin beta 15A)
- LYN (LYN proto-oncogene, Src family tyrosine kinase)
- AZGP1 (alpha-2-glycoprotein 1, zinc-binding)
- CCL2 (C-C motif chemokine ligand 2)
- GSN (gelsolin)
- RUBCNL (rubicon like autophagy enhancer)
- PMAIP1 (phorbol-12-myristate-13-acetate-induced protein 1)
- BAG6 (BAG cochaperone 6)
- ADH1B (alcohol dehydrogenase 1B (class I), beta polypeptide)
- CALM1 (calmodulin 1)
- LDOC1 (LDOC1 regulator of NFKB signaling)
- ACKR3 (atypical chemokine receptor 3)
- HOXA5 (homeobox A5)
- CCL4 (C-C motif chemokine ligand 4)
- ICAM3 (intercellular adhesion molecule 3)
- FLNA (filamin A)
- CPM (carboxypeptidase M)
- RGS2 (regulator of G protein signaling 2)
- EGR3 (early growth response 3)
- CXCL8 (C-X-C motif chemokine ligand 8)
- TSC22D1 (TSC22 domain family member 1)
- CD99 (CD99 molecule (Xg blood group))
- MYC (MYC proto-oncogene, bHLH transcription factor)
- MME (membrane metalloendopeptidase)
- NPY1R (neuropeptide Y receptor Y1)
- LTBP3 (latent transforming growth factor beta binding protein 3)
- IER3 (immediate early response 3)
- JUNB (JunB proto-oncogene, AP-1 transcription factor subunit)
- NR4A1 (nuclear receptor subfamily 4 group A member 1)
- EIF5A (eukaryotic translation initiation factor 5A)

Decreased expression (170):
ACBD3, ADNP, AKAP8, ALKBH1, ARHGEF2, ARHGEF3, ARID4B, ASXL2, AURKA, BAG3, BAG5, BLCAP, BRPF1, CANT1, CCNA2, CCNF, CD58, CDC25A, CDCA4, CDK7, CDK8, CEP350, CHD1, CHERP, CIAPIN1,
CNOT4, COIL, CRNKL1, CRY1, CSTF1, DBF4, DCLK1, DCLRE1C, DDX47, DKFZP586I1420, DKK1, DNAJB9, DNTTIP2, DUSP4, DUSP7, DYRK1A, E2F6, EED, EIF4ENIF1, ELL2, ESF1, EXOSC4, FAM222B, FASTKD1, FASTKD5,
FBXO11, FBXO28, GOLGA8A, GOSR1, GRWD1, GTF2B, HIC2, HMGCS1, HOMER1, IDI1, ING3, INPP1, IPO7, ISG20L2, JADE1, JMJD6, KCNJ16, KEAP1, KHDC4, KLHL9, KPNA2, KRT6B, KYNU, LIPT1, LTN1,
MAK16, MAP3K4, MAPK6, MED13, METTL13, MID1, MSANTD2, MSH6, MSMO1, MTCL1, MTF2, MTPAP, N4BP2L2, NEDD9, NET1, NGDN, NOC3L, NOL11, NOP16, NRIP1, NRN1, NTRK2, NUP50, NUP62, NXT1,
OBI1, PANK3, PATZ1, PCF11, PDGFA, PELO, PMS1, PNISR, PNN, POLR1D, PPIF, PRPF4, PRRC2C, PSMD12, PTHLH, PTRH2, RAB3GAP2, RAE1, RASA1, RBM15, RCHY1, RNF111, RNF128, RNF6, RNMT,
RPP38, RPS11, RREB1, RRP8, SEC24B, SETD5, SKP2, SLC1A1, SLC20A1, SLC30A1, SLC7A1, SMG8, SNRPG, SNX11, SS18L2, STAM, TAF9, TBC1D4, TBP, TBPL1, TEFM, TFB2M, TIMM17A, TIMM9, TIPARP,
TLCD3A, TMEM97, TOMM70, TSC22D2, TUBB4B, UAP1, UMPS, URB2, USP1, UTP3, WAPL, WEE1, YTHDF1, ZBED2, ZBTB11, ZBTB35, ZCCHC8, ZMYM2, ZNF189, ZNF266
